Gene set: SLC22A1
Species: Homo sapiens
Database: Harmonizome dataset LINCS L1000 CMAP CRISPR Knockout Consensus Signatures
Description: solute carrier family 22 (organic cation transporter), member 1. Polyspecific organic cation transporters in the liver, kidney, intestine, and other organs are critical for elimination of many endogenous small organic cations as well as a wide array of drugs and environmental toxins. This gene is one of three similar cation transporter genes located in a cluster on chromosome 6. The encoded protein contains twelve putative transmembrane domains and is a plasma integral membrane protein. Two transcript variants encoding two different isoforms have been found for this gene, but only the longer variant encodes a functional transporter. [provided by RefSeq, Jul 2008] (NCBI Entrez Gene Database, 6580)
Link: https://ncbi.nlm.nih.gov/gene/6580
Set type: gene perturbation
Association: gene-gene associations by differential expression of gene A following perturbation of gene B
Measurement: gene expression by L1000 assay

Increased expression (250):
HLA-DQA1, KRT19, CD40, CXCL9, DEGS1, SYNGR3, NVL, FAM3C, RCAN2, MAOA, DNMT1, RTN1, NPTN, RAD23B, ESR1, TMEM158, LUM, CROCCP2, TM9SF3, PRDX2, MYBL1, NEAT1, EML3, RXRA, A2M,
NEMP1, CXCL10, ADH1B, BCHE, ARG2, GPX3, CPM, RACGAP1, PCP4, MPZL2, SERPINF1, CTSK, DBF4, TES, RNF130, ANKRD10, OLFM1, CYP1B1, CAV1, CHEK2, CDH1, ASPM, FGL2, HIRA, COBLL1,
GCLC, ISL1, REEP1, NELL2, NUSAP1, SLIT2, MEST, STK26, HMGB2, CXCL11, PRC1, NPM3, KANK2, HMGB1, VTCN1, PTN, SMC2, GATA2, NPY1R, LGR5, KRT15, CASD1, SQLE, PAPSS1, FIS1,
NELL1, DPYD, SLC39A6, KIF14, RGS5, SLC3A1, STAG2, ASPN, NDC80, ACSL3, NBPF10, CDC20, ACADVL, IPO13, ADAM9, TMPRSS4, GNAS, NCAPD3, TIMP3, RAD21, ADCY1, APOBEC3B, APLP2, SNX10, G0S2,
SNX1, ELP1, ADGRF5, FUT1, THAP12, ING3, AMH, SUN1, PCLAF, NETO2, MYO5C, TENT4A, KIF20A, HCRTR1, PTGER4, TMX4, KLK3, ALDH1A1, ISOC1, PRKCZ, PPL, ATAD2, HOXB2, ANKRD17, APOD,
TMT1A, SLC26A2, TENM1, KLK2, ITGB1, MELK, TUBGCP3, HDHD5, KCND3, ZNF22, CD46, SCN3A, RSRP1, RNPS1, SH3BGRL, SLC7A8, CHI3L1, GZMA, DUT, SLC38A4, OPN3, PBK, AUH, DEK, TBC1D9,
PDGFRL, SPTLC1, HIC2, MBL2, ARNT2, GNA11, GET1, GPR88, KIF5B, ANKS1B, PLPP3, OLFML2A, PTCH1, LDOC1, FPR3, PLN, INSIG1, REV3L, ST18, SLC35E2B, FEM1B, PDGFRA, IGFBP1, SEMA4C, PLD3,
DMXL2, CD320, FEN1, NXN, YWHAH, SEPTIN10, PLA2G7, SKP2, NCOA2, KRAS, FLT1, PTGER3, SNAI2, SACM1L, PI4KA, OGT, PLEKHF2, NEK2, GSE1, KDM7A, RBBP8, PRKAR1A, LYN, PCMTD2, KIF11,
TWF1, STEAP3, IDO1, ATF1, SRRM2, CSAD, PDE10A, CCDC92, CYP2C8, GINS1, TSPAN12, GRAMD4, ATP13A3, SLC24A3, LPAR6, AZGP1, CD9, MAPK1, DNAJB14, DKFZP586I1420, ISCA1, TMSB15A, FBXO3, ZNF395, PRKAR2B,
CREB1, ADAMDEC1, COL4A5, SLC27A6, H2AX, GTF2A2, TLN1, SMC3, L1CAM, FCER1A, NID2, PHF1, GSTT1, PBX1, CDK13, SGMS1, HERC1, MACROH2A1, ERBB3, ESPL1, DNAJA3, FRZB, CENPF, PCSK2, PTPN3

Decreased expression (249):
IFI6, NEBL, CXCL8, PITX3, MT1X, GSTP1, MX1, TYRP1, F2RL1, CEACAM6, S100A9, SNX11, PI3, ABLIM1, MT1F, MT1H, MFAP3L, IFI44, CARMIL1, MT1HL1, SELL, ZDHHC6, IFIT3, RELB, GUCY2C,
HERC5, CEMIP, CLDN10, MYBPC1, S100P, DKK1, MARCKS, RASSF2, MT2A, IFI44L, IFI35, LY86, SP110, ALCAM, ISG20, IFIT1, GAPDH, S100A7, CDKN1A, S100A12, CDH2, PFKFB3, DNMT3A, OXTR, RCAN1,
BAMBI, ANO10, MAL, PLIN3, RRAGD, POLDIP2, SLPI, MAP7, CEACAM5, HOMER1, MX2, ZMAT3, BCL2A1, MT1G, TUBB2A, CNN2, HBB, OAS1, ZYX, ATF3, SPRR2B, MARCKSL1, FANCA, LRRN3, CSTA,
TM4SF1, AQP4, RNASET2, NQO1, DHRS9, OAS2, TRIM22, EDN1, RPL36, IFITM1, NTRK2, TREM1, FABP7, SOX9, MYO1C, GPR137B, MT1E, IFITM2, ICAM2, UCHL1, GJA1, GM2A, VNN2, CCN2, AGT,
ADGRE1, IRF7, ALDH3B2, FAR2, SPRR3, NCF2, MVP, LY96, CRK, LAMC2, EIF2S3, LCN2, POPDC3, ACTA2, BID, CASP2, SP100, TNFRSF10B, STON1, SCEL, FOSB, SSR3, HSPB1, PF4, IER3,
PNMA2, DLK1, ALDH3B1, TIMM9, SRGN, RPP40, ARPC4, HSPD1, KRT81, HERC6, RAB32, RRP12, LAMP3, IFT20, NEDD9, CDC42SE1, FOSL1, DNAJB1, AIF1, CCL21, PADI2, CLTB, TRIM16, RAB11FIP1, RRAS2,
ANXA3, AKR1B10, PRKCQ, RGS10, CYFIP2, CXCL12, TCN1, LMCD1, SUPV3L1, EAF2, KIF2C, FAM171A1, SRPX2, FDXR, OASL, IFI27, TNFAIP3, PSMB8, QPRT, GNG5, KLF6, CLU, ACOT9, YTHDF1, COPZ2,
ADAM12, SRPRB, MAP4K4, UBE2L6, DAB2, ISG15, LORICRIN, KLF7, MID1, BBOX1, HEY1, MAP1LC3B, SLN, NSG1, CSRP2, BIN1, TNNC1, HAL, SPRR1A, CD37, CH25H, CXCL2, ERAL1, TP53I3, UGT2B28,
GDI2, MUC5AC, JAM2, ABHD5, LY6D, PLSCR1, TSPAN3, SPRR1B, SH3BGR, JPT1, DAXX, ARG1, DRC9, ATOX1, ANK2, H2AC6, KLK7, TPM2, GPC4, SMAGP, TRIM38, IER2, VCAN, TIMP2, SLC67A1,
COLEC11, IL2RG, SIRT3, TPM4, OAS3, TNFAIP1, EGR1, YIPF1, PTPN1, MAB21L2, CREB3L1, PAPSS2, RFTN1, ABHD4, COL5A1, GFUS, SLC7A11, DDB2, UQCRH, DKK3, FTO, LGALS9, RRP8, MPO
